Gene list: AA-67-JI21_0.01uM
Species: Homo sapiens
Database: Harmonizome dataset NIBR DRUG-seq U2OS MoA Box Gene Expression Profiles
Description: Dose=0.01uM, Tryptamine (Novartis, 1150)
Link: https://pubchem.ncbi.nlm.nih.gov/compound/1150
Set type: drug perturbation
Association: gene-drug perturbation associations by differential expression of gene following drug perturbation
Measurement: gene expression by RNA-seq

Increased expression (10):
- CDC20 (cell division cycle 20)
- PPDPF (pancreatic progenitor cell differentiation and proliferation factor)
- TNNT1 (troponin T1, slow skeletal type)
- UBA52 (ubiquitin A-52 residue ribosomal protein fusion product 1)
- VAPA (VAMP associated protein A)
- RPS11 (ribosomal protein S11)
- JUND (JunD proto-oncogene, AP-1 transcription factor subunit)
- SRRT (serrate, RNA effector molecule)
- ARHGEF25 (Rho guanine nucleotide exchange factor 25)
- TMTC1 (transmembrane O-mannosyltransferase targeting cadherins 1)

Decreased expression (9):
METTL3, TLE2, SLC7A1, STIMATE, METTL2A, SEMA3F, TMEM242, THBS1, ANO2
